Organism: Homo sapiens
Source: Enrichr library LINCS L1000 Chem Pert
Set type: genes differentially expressed after treatment with a drug or compound
Resource: https://clue.io/

Up-regulated or higher (124):
AIF1, PRTN3, DACH1, DCN, MTSS1, FPR1, HSPA2, SPINT1, PLBD1, CES2, RGS2, CHN2, ADAMDEC1, RBCK1, ENPEP, CLIC5, ABCG1, VDR, TNFSF10, QPCT, CXADR, ASS1, NPTX2, FABP1, ABCC3,
SELENOP, BPHL, PERP, LGALS4, AOC1, PMAIP1, SOX4, TOB1, GNAI1, BLNK, MS4A3, MS4A4A, RGCC, ST18, SAT1, H2BC12L, NDRG1, CSF1R, NMU, H2AC6, CSTA, CDC25B, AOX1, HPGD, CEBPD,
BCL11A, HGF, CD14, MNDA, S100A9, RAPGEF5, ATF3, PLA2G2A, CEACAM1, C7, MKNK1, ITM2C, CLGN, CEACAM6, SERPINF1, TRIB3, MS4A6A, RNF130, H1-2, CLEC2B, F13A1, H2BC5, FGL2, C3AR1, ARG2,
NCF2, PTGDS, RARRES2, WT1, VNN1, TDO2, GBA3, H2BC12, TSPAN12, SPON1, TYROBP, LPAR6, ABCB1, PBLD, CYP3A5, CLEC7A, LUM, SPON2, FZD5, HMGN4, STON1, CFD, MSRA, S100A8, ANK2,
VSIG4, CPA3, PCK1, COLEC11, ASPN, C5AR1, CD163, LGALS8, PLS1, LMO3, ADIRF, AREG, SHB, CD1D, FGFR2, BTG2, CPVL, H3C10, GRB7, TSPAN8, JUP, RNASE1, KLF5, ALDOB

Down-regulated or lower (44):
TUBB ATAD2 SNAP25 NET1 NT5DC2 KRT7 GRB10 GALE PCLAF TOP2A CCND1 TNC CD59 PHLDA1 CSE1L MARCKSL1 UBE2C PEX11A CBFB FOSL1 MYO10 CDK1 ZWINT MCM2 MCM6
CLU RUFY3 WDR1 POLE2 COL9A3 TYMS ASCC3 UGDH GINS2 CDC42 HMGCS1 DTL FABP7 MCM5 NEFL IKBKE TCN1 CENPU RFC2

Gene set: LJP006 HS578T 24H-AZD-7762-1.11
